# LRIG1

Organism: Homo sapiens
Source: CM4AI KOLF21J CRISPRi Gene Perturbation Atlas, Harmonizome

Up-regulated genes (203):
SMC1A, CD14, SLAIN1, SLC22A13, SPMAP2L, ANKRD26, ZNF133, OSR1, CREB3, LRRN4CL, SUN3, DLK2, CFAP97D2, PODNL1, CHRD, EPHB3, P2RY12, OTP, SON, MCHR2, ARMH2, STK33, DEFB124, ZSCAN4, CBX5,
SP5, LCNL1, SLC34A1, KLF1, KCNS2, WFDC11, NANP, CLDN9, RAET1E, KCNH1, DNAJC5B, ADAMTSL5, KRT222, TM4SF20, DSG4, GRP, MNX1, CYBB, SERPINB3, TEKT5, PCGF3, GPR150, ZAR1, GPR151, PSMC4,
PRKDC, PRR35, TRIM59, MAP1S, NT5DC4, MGAT4D, NECAB3, C5orf52, TTC36, EYA2, MAEL, TAF9B, MYPN, SYT10, IRX1, MUC22, CIMIP2A, TMEM115, PCK1, PASD1, RAD51, NTN5, SFTPA2, DPF1, VWA3B,
PCDHGB4, TAGAP, CYP2C19, NACA2, CFAP97D1, NMI, TLX3, GP1BB, VSTM2L, SH2D1B, DRC1, NIM1K, DSG1, SLC45A2, POLR2B, OR52N1, N4BP2, RGS16, KRT23, ZNF878, GNA15, FGF4, TMEM254, CCDC157, TBC1D21,
ERVV-1, RNF225, ISLR2, OR2L8, TIGIT, DDX53, CPED1, C8orf89, NANOGNB, ABCA4, SMIM28, OR2A7, PLVAP, TRARG1, LITAFD, NHLRC1, DLX3, SLC10A5, CCT8, ITGB2, SLC5A1, CYP2W1, TMIGD2, MTRF1L, IL6,
OSR2, ZNF492, CLTB, NUTM2A, PITRM1, WEE2, HHLA2, CCN6, LYZL1, CD3G, KCNV1, PODN, PRR15L, TAT, BORA, GK3, TMEM271, SLC30A2, PI16, COX8C, CFC1, CYP7A1, C9, ALPG, DSG2,
UBXN2A, CENPW, PTCRA, GET1, EPB41L3, LAMB4, CRH, OR4D9, CELF3, HMX3, NOPCHAP1, CGB7, ARHGDIB, SLFN13, SPATS1, KRT72, PCDHB10, SLC22A7, OR10H1, C10orf62, IGSF23, PAX2, OR2V2, NEUROD2, TMPRSS11D,
ALG10B, EPO, DUOXA1, COX6A2, GDF10, ABCB11, ZNF236, CABP4, FRMD7, NR5A1, PSG3, PCDHB9, KCNA2, MT1F, S100G, FBXO38, CD3D, SUDS3, AQP1, PCDHB11, NDUFAB1, SLC46A3, SYTL5, SPATA31F3, UNC13B,
TFAM, SLC4A1, BTC
